CRCGN015_MCF10A_48H:P11
Homo sapiens, Harmonizome dataset Carcinogenome Chemical Perturbation Carcinogenicity Signatures

megestrol 33.21 um perturbation at 48 h in MCF10A (Carcinogenome)

Set type: small molecule perturbation
Association: gene-small molecule perturbation associations by differential expression of gene following small molecule perturbation
Measurement: gene expression by L1000 assay

Increased expression (60):
- NUCB2 (nucleobindin 2)
- ADO (2-aminoethanethiol dioxygenase)
- RNPS1 (RNA binding protein with serine rich domain 1)
- BAX (BCL2 associated X, apoptosis regulator)
- EMSY (EMSY transcriptional repressor, BRCA2 interacting)
- RSF1 (remodeling and spacing factor 1)
- WASF3 (WASP family member 3)
- TFF3 (trefoil factor 3)
- CTDSP1 (CTD small phosphatase 1)
- TBC1D12 (TBC1 domain family member 12)
- LRPAP1 (LDL receptor related protein associated protein 1)
- PARP1 (poly(ADP-ribose) polymerase 1)
- MOK (MOK protein kinase)
- NDUFV1 (NADH:ubiquinone oxidoreductase core subunit V1)
- MTREX (Mtr4 exosome RNA helicase)
- NEO1 (neogenin 1)
- TMA16 (translation machinery associated 16 homolog)
- SORL1 (sortilin related receptor 1)
- DNA2 (DNA replication helicase/nuclease 2)
- XPO6 (exportin 6)
- ATP1A4 (ATPase Na+/K+ transporting subunit alpha 4)
- BACE1 (beta-secretase 1)
- CPEB3 (cytoplasmic polyadenylation element binding protein 3)
- SEC22A (SEC22 homolog A, vesicle trafficking protein)
- PTPN20 (protein tyrosine phosphatase non-receptor type 20)
- TCF12 (transcription factor 12)
- GOLGA8N (golgin A8 family member N)
- PFAS (phosphoribosylformylglycinamidine synthase)
- TTC31 (tetratricopeptide repeat domain 31)
- KIF16B (kinesin family member 16B)
- MLLT11 (MLLT11 transcription factor 7 cofactor)
- PENK (proenkephalin)
- RBM23 (RNA binding motif protein 23)
- PKN1 (protein kinase N1)
- TRMT1L (tRNA methyltransferase 1L)
- NSD2 (nuclear receptor binding SET domain protein 2)
- TCN1 (transcobalamin 1)
- RNF4 (ring finger protein 4)
- TSPYL5 (TSPY like 5)
- MOGS (mannosyl-oligosaccharide glucosidase)
- SCRN1 (secernin 1)
- UBR7 (ubiquitin protein ligase E3 component n-recognin 7)
- ZNF112 (zinc finger protein 112)
- COQ8A (coenzyme Q8A)
- ADAR (adenosine deaminase RNA specific)
- CD70 (CD70 molecule)
- DHX15 (DEAH-box helicase 15)
- SUSD5 (sushi domain containing 5)
- PLCE1 (phospholipase C epsilon 1)
- GNPAT (glyceronephosphate O-acyltransferase)
- JRKL (JRK like)
- PGM1 (phosphoglucomutase 1)
- EFL1 (elongation factor like GTPase 1)
- SPDL1 (spindle apparatus coiled-coil protein 1)
- FOCAD (focadhesin)
- SNRPB (small nuclear ribonucleoprotein polypeptides B and B1)
- POMK (protein O-mannose kinase)
- DNMBP (dynamin binding protein)
- GPD1L (glycerol-3-phosphate dehydrogenase 1 like)
- CD302 (CD302 molecule)

Decreased expression (111):
- S100A8 (S100 calcium binding protein A8)
- UFM1 (ubiquitin fold modifier 1)
- GTPBP8 (GTP binding protein 8)
- ENOPH1 (enolase-phosphatase 1)
- SLC35F2 (solute carrier family 35 member F2)
- MT2A (metallothionein 2A)
- ATP6V1D (ATPase H+ transporting V1 subunit D)
- CIAPIN1 (cytokine induced apoptosis inhibitor 1)
- RPP40 (ribonuclease P/MRP subunit p40)
- ZNF593 (zinc finger protein 593)
- LAMTOR3 (late endosomal/lysosomal adaptor, MAPK and MTOR activator 3)
- MSMO1 (methylsterol monooxygenase 1)
- PLD2 (phospholipase D2)
- BLVRB (biliverdin reductase B)
- MRPS31 (mitochondrial ribosomal protein S31)
- RBX1 (ring-box 1)
- ELL2 (elongation factor for RNA polymerase II 2)
- RGS2 (regulator of G protein signaling 2)
- CCT6A (chaperonin containing TCP1 subunit 6A)
- PAK1IP1 (PAK1 interacting protein 1)
- ZNF669 (zinc finger protein 669)
- MYZAP (myocardial zonula adherens protein)
- HS1BP3 (HCLS1 binding protein 3)
- MRPS10 (mitochondrial ribosomal protein S10)
- CHORDC1 (cysteine and histidine rich domain containing 1)
- CTSB (cathepsin B)
- ATP6V1E1 (ATPase H+ transporting V1 subunit E1)
- FLCN (folliculin)
- PPFIA2 (PPFI scaffold protein A2)
- RIPK1 (receptor interacting serine/threonine kinase 1)
- ALG5 (ALG5 dolichyl-phosphate beta-glucosyltransferase)
- ETHE1 (ETHE1 persulfide dioxygenase)
- MAP1LC3B (microtubule associated protein 1 light chain 3 beta)
- MT-ND5 (mitochondrially encoded NADH dehydrogenase 5)
- GSTO1 (glutathione S-transferase omega 1)
- DES (desmin)
- MAPT (microtubule associated protein tau)
- TMEM14B (transmembrane protein 14B)
- NOP10 (NOP10 ribonucleoprotein)
- CRNN (cornulin)
- HSPB6 (heat shock protein family B (small) member 6)
- MCC (MCC regulator of Wnt signaling pathway)
- GMFG (glia maturation factor gamma)
- BIRC3 (baculoviral IAP repeat containing 3)
- TCEAL4 (transcription elongation factor A like 4)
- UNC119 (unc-119 lipid binding chaperone)
- CA14 (carbonic anhydrase 14)
- DNAJC3 (DnaJ heat shock protein family (Hsp40) member C3)
- PLK2 (polo like kinase 2)
- ATP1B2 (ATPase Na+/K+ transporting subunit beta 2)
- COQ10B (coenzyme Q10B)
- PDLIM1 (PDZ and LIM domain 1)
- MAGT1 (magnesium transporter 1)
- TSC22D3 (TSC22 domain family member 3)
- OARD1 (O-acyl-ADP-ribose deacylase 1)
- NDUFA6 (NADH:ubiquinone oxidoreductase subunit A6)
- MADCAM1 (mucosal vascular addressin cell adhesion molecule 1)
- NCS1 (neuronal calcium sensor 1)
- CSRP2 (cysteine and glycine rich protein 2)
- GFUS (GDP-L-fucose synthase)
- ARFGAP3 (ARF GTPase activating protein 3)
- RGS1 (regulator of G protein signaling 1)
- SEM1 (SEM1 26S proteasome subunit)
- POMP (proteasome maturation protein)
- LYRM4 (LYR motif containing 4)
- VTI1B (vesicle transport through interaction with t-SNAREs 1B)
- NFKBIA (NFKB inhibitor alpha)
- ATP6V1F (ATPase H+ transporting V1 subunit F)
- CHCHD2 (coiled-coil-helix-coiled-coil-helix domain containing 2)
- CIAO2B (cytosolic iron-sulfur assembly component 2B)
- MOGAT1 (monoacylglycerol O-acyltransferase 1)
- SDAD1 (SDA1 domain containing 1)
- AP1AR (adaptor related protein complex 1 associated regulatory protein)
- NSUN3 (NOP2/Sun RNA methyltransferase 3)
- CHMP5 (charged multivesicular body protein 5)
- PLA2G2D (phospholipase A2 group IID)
- CGGBP1 (CGG triplet repeat binding protein 1)
- RAB7A (RAB7A, member RAS oncogene family)
- DYNC1I2 (dynein cytoplasmic 1 intermediate chain 2)
- GCLC (glutamate-cysteine ligase catalytic subunit)
- PSMD14 (proteasome 26S subunit, non-ATPase 14)
- DNAJA2 (DnaJ heat shock protein family (Hsp40) member A2)
- VSIG4 (V-set and immunoglobulin domain containing 4)
- CD38 (CD38 molecule)
- ZMYM5 (zinc finger MYM-type containing 5)
- LOC107987462 (leukocyte immunoglobulin-like receptor subfamily B member 3)
- EIF4EBP3 (eukaryotic translation initiation factor 4E binding protein 3)
- ZNF394 (zinc finger protein 394)
- GUK1 (guanylate kinase 1)
- PDCL3 (phosducin like 3)
- CHMP2B (charged multivesicular body protein 2B)
- CEP170B (centrosomal protein 170B)
- STAC (SH3 and cysteine rich domain)
- PTPN1 (protein tyrosine phosphatase non-receptor type 1)
- MAD2L1BP (MAD2L1 binding protein)
- RENBP (renin binding protein)
- PSMD2 (proteasome 26S subunit ubiquitin receptor, non-ATPase 2)
- UQCR11 (ubiquinol-cytochrome c reductase, complex III subunit XI)
- KLF3 (KLF transcription factor 3)
- TGIF1 (TGFB induced factor homeobox 1)
- GTF3A (general transcription factor IIIA)
- PSMC2 (proteasome 26S subunit, ATPase 2)
- HIPK3 (homeodomain interacting protein kinase 3)
- LIAS (lipoic acid synthetase)
- VASP (vasodilator stimulated phosphoprotein)
- ADPRM (ADP-ribose/CDP-alcohol diphosphatase, manganese dependent)
- IKZF5 (IKAROS family zinc finger 5)
- SREBF1 (sterol regulatory element binding transcription factor 1)
- CLIP2 (CAP-Gly domain containing linker protein 2)
- XPNPEP3 (X-prolyl aminopeptidase 3)
- BARX2 (BARX homeobox 2)
